Set: TIAM2
Species: Homo sapiens
Database: Harmonizome dataset LINCS L1000 CMAP CRISPR Knockout Consensus Signatures
Description: T-cell lymphoma invasion and metastasis 2. This gene encodes a guanine nucleotide exchange factor. A highly similar mouse protein specifically activates ras-related C3 botulinum substrate 1, converting this Rho-like guanosine triphosphatase (GTPase) from a guanosine diphosphate-bound inactive state to a guanosine triphosphate-bound active state. The encoded protein may play a role in neural cell development. Alternatively spliced transcript variants encoding different isoforms have been described. [provided by RefSeq, Jul 2008] (NCBI Entrez Gene Database, 26230)
Link: https://ncbi.nlm.nih.gov/gene/26230
Set type: gene perturbation
Association: gene-gene associations by differential expression of gene A following perturbation of gene B
Measurement: gene expression by L1000 assay

Increased expression (250):
MSLN, ESR1, USP7, TYRP1, SRGN, WNT5A, ADIRF, FGFR1, HOPX, CEBPA, TMEM100, CD9, CALML5, LORICRIN, POLE2, ALCAM, NXT2, CLU, FZD10, TOB1, KCNE4, KIF20A, RPA3, DSG1, MATN2,
SCGB2A1, NSL1, CPNE1, SCGB2A2, ANO10, ARG1, RGS1, CCNF, NNMT, SPC25, FBXO11, CPS1, ASCL1, IMPA2, RET, BCHE, CXCL14, OLFM1, EMX2, BMPR1A, GPM6B, RNASEH2A, CES1, GGCT, ARL3,
RUVBL1, DACH1, EMP2, YEATS4, NEIL3, KRT2, ADGRG2, WIF1, HAL, DSC1, CETN3, HSPB8, RAPSN, HSDL2, KRT1, CHEK2, IGFBP4, OIP5, HELLS, PDZK1, LSM5, CDCA4, APMAP, CYP4B1, HADHA,
TNS1, LCP1, SCAND1, PIR, SYNM, ARID4A, NUP93, CDH2, BARD1, CDKN1B, ZDHHC6, GRAMD1C, CLEC11A, CNIH3, ARHGEF10, HMGB3, TMEM38B, MFAP3L, SHCBP1, SLIT2, RAP2A, MLH1, REEP1, CYB5A, LRIG1,
NES, AHNAK2, DLGAP5, GINS1, SMC1A, NIT2, AQP3, ASF1A, DES, BIRC5, SKP1, ZBED8, BDNF, KLK6, PLK1, GLOD4, TEX30, RMI1, PTGES, TOR1A, NAE1, NR2F1, PMCH, NEK2, DEGS1,
ELOVL4, IL20RA, AKR7A2, FAM107A, THYN1, CDH1, LYRM1, SAXO6, ABCA3, AGA, C7, POGLUT2, PLAT, SLC26A2, PARPBP, SHLD2, PCOLCE2, SERPINA6, SKA1, SRPX, GGH, PLP1, PAH, MREG, GATM,
PSPH, PLEKHF2, SPCS3, ANXA5, TSPAN12, DCXR, CBFB, GABARAPL2, ERI2, LMO2, TXNDC9, LZTFL1, KIF15, NUDT6, RPP40, SORBS1, ANO1, GALNT6, SOSTDC1, IARS2, CDC25C, SUCLG2, NAT1, CUTC, FKTN,
PIGN, SFTPA2, CMTM6, SLC39A8, SLC22A4, CACNA2D2, MMRN1, FBXO5, WWTR1, ABLIM1, ARL5A, MBL2, SPARCL1, TNFAIP3, RBBP8, DDX50, MKKS, CST6, ABCC4, SFTPD, FLRT3, TDP1, DTYMK, CBR3, HOXC10,
SMAD2, RAD51AP1, NFIB, LAMP3, HMG20B, KRT10, DAAM1, GRB14, PMP2, RPL39L, THBD, ELOVL6, CCNE2, SPRY2, PBK, IMPDH2, CENPN, SFTPB, FJX1, DDHD2, SLC39A6, LY6H, ANXA6, SPAG16, POFUT1,
BBS10, TFF3, FOXF1, UGT2B4, KIF18A, MYO1C, PAPPA, ADAT1, PTP4A2, RBM34, HEY1, SEPTIN7, ARHGAP29, CDCA3, ARL6IP1, EIF4EBP1, DSCC1, DSN1, PDLIM3, PPP2R5A, LCE2B, CHRDL1, GNPAT, ZNF606, IER2

Decreased expression (249):
CASP10, S100A8, S100A9, ADM, CXCL10, KRT19, GCNT3, AEBP1, CEACAM6, RALB, ALDH1A1, ARPP19, CXCL11, MLXIP, CASP2, HSPA6, TIMM22, GPNMB, GPRC5A, PLAU, EIF5A, GLUL, CEL, DUOX2, COMP,
H1-2, ALOX5, OSBPL10, MCOLN1, PRAME, CTSK, MXRA7, AIM2, MAGEA3, CSGALNACT1, IDO1, VTCN1, GLS, IGFBP5, COL10A1, IPO13, NID2, CYBB, CNOT4, TGFBI, ASNS, SSX1, HLA-DQA1, CLEC2B, PLXNC1,
ZEB2, GNAS, STC1, SNAI2, PLXNB2, CEACAM1, COL5A2, APOD, TNFSF10, DMXL2, ITGAM, CD38, LRRC15, KYNU, SOD2, LCN2, TCN1, ARMCX3, HK2, PLA2G2A, AKAP12, PDZK1IP1, SFRP4, RGS16, GADD45A,
STK39, CD55, STX3, FNDC3B, REG1A, NDRG1, GPRC5B, IL1RN, CAMK2N1, DHRS9, TPD52L1, LPAR6, LAMB1, TPD52, RNF128, CCL8, BIK, HIRA, PERP, APOL1, EPS8L2, HIC2, SNX10, DCN, GPX2,
RSAD2, IRF4, SLC39A14, GPI, H2BC5, P2RY13, FCGR2A, GRK5, SOCS1, PLEKHM1, SPATA20, IGLL1, TNFSF4, CITED2, F5, IL32, MZB1, POU2AF1, PGGHG, TCAF1, AKR1B1, OPHN1, TRIB2, GALNT12, H2AC6,
ANKRD36, F13A1, COLEC12, VSIG4, CEACAM5, CEACAM7, SAT1, MEST, MINK1, CTSS, MT1G, CDA, RRAGD, CP, TENT5A, EIF2AK3, SIRPA, MXRA5, VPS37B, PLBD1, ADAM10, CS, ABCC1, INSR, OLFM4,
TRANK1, PMP22, PAK1, UGP2, DBN1, TMEM140, GABRP, NBPF10, SLC6A14, LPIN1, APOL6, LILRB2, MAN1A1, PALM, EGR1, TGFB1, RIMS3, SLC16A1, IGF2R, PDE9A, TGFA, C21orf91, SCD5, RNF144A, CPE,
ANXA1, GJA1, AP3D1, TIMP3, TARS1, COL11A1, PIGR, TLE5, IRS2, PLK2, SELENOP, REEP5, PRSS23, PLEKHO2, SCN3A, BACH1, CCNG2, APBA2, OLFML2B, FOXO1, H2BC21, RSRC2, CUX1, PCDH9, NFKBIE,
OAS2, ARNT2, TLR2, HACD3, HSPH1, CRKL, CHAC1, TNFAIP2, KCNJ2, MARCHF6, TRIB3, PICALM, AOC1, RIPOR2, MMP11, PRDM2, APOBEC3G, GALNT3, SIGLEC1, IRF1, KCTD14, MAN1C1, CLTB, TLR1, HCP5,
CYTIP, SV2B, COCH, PTGER4, NCF2, FKBP11, PHLDA2, ASPN, DENND1B, PLXNA3, TMPRSS2, CSNK1D, BCR, PXN, IL2RB, MERTK, FCGR2B, DGKA, OGT, KLHL24, PRKCD, CILP, RHOBTB3, LEF1
